Organism: Homo sapiens
Source: Harmonizome dataset CMAP Signatures of Differentially Expressed Genes for Small Molecules
Set type: small molecule perturbation
Association: gene-small molecule associations by differential expression of gene following small molecule perturbation
Measurement: gene expression by microarray

Increased expression (100):
ACOXL ADAP1 ADCY9 ADGRE2 ADRB1 AQP3 ATF6B ATF7IP BBC3 BMPR1B C3 CACNA2D1 CACNG1 CAMKMT CCL5 CD55 CDK2 CEMIP CEMP1 CNKSR2 CTH CUL3 CXCL5 CYP4F11 CYTH1
DGKE DMBT1 DUSP1 EDIL3 ENTPD1 EYA4 FBXO40 FGF21 FOXP3 FUT3 GATM GPT HAAO IL11 IRX5 ISG20 ITGB1 ITGB8 KCNIP2 LARP7 LIPG LMOD1 LMTK2 LPL LRRC2
MAGI2 MAN2A2 MAP3K13 MAP7 MNMIP1 MYBPC3 MYO15A N4BP1 NIPAL2 NPC1 NR4A2 NRG1 OAS2 PATZ1 PECAM1 PIP5K1A PLEKHG3 POU6F2 PPIL2 PRLH PRPF18 PTGES RBFOX1 RNF122 RNGTT
RUNX1 SFRP4 SGCD SH3PXD2A SLC12A4 SLC23A2 SLC2A11 SPART SPINK5 STATH STC1 SUGP1 SYT2 TBL1Y THPO TLR4 TRIM3 TSPAN2 TUBA3C UBA7 VPS53 ZMAT4 ZNF609 ZNF76 ZZEF1

Decreased expression (99):
- AAAS (aladin WD repeat nucleoporin)
- ACE (angiotensin I converting enzyme)
- ADRB2 (adrenoceptor beta 2)
- AMBRA1 (autophagy and beclin 1 regulator 1)
- ANKRD40 (ankyrin repeat domain 40)
- ANXA2P3 (annexin A2 pseudogene 3)
- APOC4 (apolipoprotein C4)
- ARHGEF38 (Rho guanine nucleotide exchange factor 38)
- AUH (AU RNA binding methylglutaconyl-CoA hydratase)
- BTBD2 (BTB domain containing 2)
- BTF3P12 (basic transcription factor 3 pseudogene 12)
- C1orf105 (chromosome 1 open reading frame 105)
- C9orf40 (chromosome 9 open reading frame 40)
- CASS4 (Cas scaffold protein family member 4)
- CBLIF (cobalamin binding intrinsic factor)
- CDK5RAP2 (CDK5 regulatory subunit associated protein 2)
- CENPT (centromere protein T)
- CIDEC (cell death inducing DFFA like effector c)
- CISH (cytokine inducible SH2 containing protein)
- CLDN1 (claudin 1)
- CLDN14 (claudin 14)
- CLEC2B (C-type lectin domain family 2 member B)
- CNN1 (calponin 1)
- COG4 (component of oligomeric golgi complex 4)
- CORT (cortistatin)
- CPED1 (cadherin like and PC-esterase domain containing 1)
- CPLANE1 (ciliogenesis and planar polarity effector complex subunit 1)
- CPZ (carboxypeptidase Z)
- CRYBA2 (crystallin beta A2)
- CTC1 (CST telomere replication complex component 1)
- CYP39A1 (cytochrome P450 family 39 subfamily A member 1)
- DGCR11 (DiGeorge syndrome critical region gene 11)
- DNM3 (dynamin 3)
- DTX2 (deltex E3 ubiquitin ligase 2)
- ELOVL4 (ELOVL fatty acid elongase 4)
- EN2 (engrailed homeobox 2)
- FBXO2 (F-box protein 2)
- FBXW7 (F-box and WD repeat domain containing 7)
- FGL1 (fibrinogen like 1)
- FKBP1B (FKBP prolyl isomerase 1B)
- FOXRED2 (FAD dependent oxidoreductase domain containing 2)
- GALNT14 (polypeptide N-acetylgalactosaminyltransferase 14)
- GPATCH3 (G-patch domain containing 3)
- GPC3 (glypican 3)
- GRB7 (growth factor receptor bound protein 7)
- GREB1L (GREB1 like retinoic acid receptor coactivator)
- GREM1 (gremlin 1, DAN family BMP antagonist)
- H4C5 (H4 clustered histone 5)
- HLX (H2.0 like homeobox)
- IFI6 (interferon alpha inducible protein 6)
- IFT140 (intraflagellar transport 140)
- IL17RA (interleukin 17 receptor A)
- INF2 (inverted formin 2)
- IRF2BP1 (interferon regulatory factor 2 binding protein 1)
- KDM8 (lysine demethylase 8 (putative))
- KRT31 (keratin 31)
- LINC00597 (long independently transcribed non-coding RNA 597)
- LRFN4 (leucine rich repeat and fibronectin type III domain containing 4)
- MRNIP (MRN complex interacting protein)
- MSANTD2 (Myb/SANT DNA binding domain containing 2)
- MTSS2 (MTSS I-BAR domain containing 2)
- MUTYH (mutY DNA glycosylase)
- NPFFR1 (neuropeptide FF receptor 1)
- NPIPB15 (nuclear pore complex interacting protein family member B15)
- NPM3 (nucleophosmin/nucleoplasmin 3)
- NPY1R (neuropeptide Y receptor Y1)
- OBSCN (obscurin, cytoskeletal calmodulin and titin-interacting RhoGEF)
- OLFML3 (olfactomedin like 3)
- PCDH12 (protocadherin 12)
- PCDHA5 (protocadherin alpha 5)
- PKD1L1-AS1 (PKD1L1 antisense RNA 1)
- PLA2G15 (phospholipase A2 group XV)
- PLCD1 (phospholipase C delta 1)
- PLEKHO1 (pleckstrin homology domain containing O1)
- PRAMEF10 (PRAME family member 10)
- PTK6 (protein tyrosine kinase 6)
- PTX3 (pentraxin 3)
- QSER1 (glutamine and serine rich 1)
- RAC3 (Rac family small GTPase 3)
- RHPN1-AS1 (RHPN1 antisense RNA 1)
- RNF125 (ring finger protein 125)
- RWDD2A (RWD domain containing 2A)
- SCAMP5 (secretory carrier membrane protein 5)
- SEC14L2 (SEC14 like lipid binding 2)
- SERPINE1 (serpin family E member 1)
- SLC22A1 (solute carrier family 22 member 1)
- SMAD7 (SMAD family member 7)
- SPRYD7 (SPRY domain containing 7)
- TBC1D22B (TBC1 domain family member 22B)
- THOP1 (thimet oligopeptidase 1)
- TMEM132A (transmembrane protein 132A)
- TMEM212 (transmembrane protein 212)
- TUBA3D (tubulin alpha 3d)
- WNT1 (Wnt family member 1)
- XRCC1 (X-ray repair cross complementing 1)
- ZNF215 (zinc finger protein 215)
- ZNF254 (zinc finger protein 254)
- ZNF34 (zinc finger protein 34)
- ZNF37BP (zinc finger protein 37B, pseudogene)

Set: metanephrine-6734
